Organism: Homo sapiens
Source: Enrichr library LINCS L1000 Chem Pert
Set type: genes differentially expressed after treatment with a drug or compound
Resource: https://clue.io/

Up-regulated or higher (71):
SLC7A7, CENPE, ZNF586, PAK4, EVI2A, NDC80, LUM, NXF3, IFIT1, CEBPD, GSTA1, SOX4, NEK2, SERPINA5, HP, PEG3, PLA2G2A, H2AC6, ISG15, MSMO1, LY6E, DDX17, ASS1, TMT1A, RBM47,
DNAJB2, GPRC5B, CXCL2, MX2, HMGCS1, KIF20A, CHI3L1, INSIG1, ZNF91, CD24, MX1, HMGB3, AQP3, AMFR, ASPM, GMPR, SULT1A1, RPL31, HMOX1, THBS2, CYP51A1, EPHX1, TSC22D3, SULT1C2, NUPR1,
SQLE, IFI44L, RCBTB2, DLGAP5, AURKA, DUSP22, DHCR24, IFI27, KIF14, CENPF, SPR, DCN, IFITM1, SKAP2, CX3CR1, BPIFA1, MNDA, IFI6, CENPA, ADA, CPS1

Down-regulated or lower (54):
AREG, ASPH, BZW2, CCND1, CCND2, CD200, CD59, CDC45, CHGB, CTPS1, DLC1, EMP1, ENO2, FABP7, FOSL1, GREM1, HMGA2, IER3, IFRD2, IGFBP3, MAFF, MANSC1, MAP1B, MCM2, MCM3,
MCM5, MET, MLLT11, NME1, PAN2, PFKP, PHLDA1, PHLDA2, PLAT, PNP, POLE2, PRSS3, RFC2, RFTN1, S100A7, SCG5, SEMA3C, SERPINE1, SERPINE2, SLCO4A1, SNRPB, STUB1, STX1A, TCF4, TFPI2,
TGFBR2, TPSAB1, TRIB2, TSPYL5

Gene set: LJP005 HS578T 24H-tozasertib-10
